# BRD-K36737713_AG 957_HCC515_6.0_h_10.0_um

Organism: Homo sapiens
Source: Harmonizome dataset LINCS L1000 CMAP Signatures of Differentially Expressed Genes for Small Molecules
Set type: small molecule perturbation
Association: gene-small molecule associations by differential expression of gene following small molecule perturbation
Measurement: gene expression by L1000 assay

Increased expression (49):
MEF2C, FUCA1, CHST11, HK2, PLPP3, ABHD4, CD163, DNAJB1, PDE4DIP, RUBCNL, APOBEC3B, UGCG, DLK1, PEG3, NMB, SLC2A3, NRIP1, EGR1, DUSP5, TXNRD1, ABCG2, CYP1B1, HSPA1A, UGDH, CALR,
CHST15, G6PD, PRUNE2, CBR3, NRCAM, RGS1, MAOA, CHI3L1, APLP2, EPHX1, TSPAN7, PIR, FN1, 1060P11.3, STC2, FASN, PGD, HSPB8, ME1, SAT1, CADM1, GCLM, SLC7A11, HMOX1

Decreased expression (67):
- GOLT1B (golgi transport 1B)
- FPGS (folylpolyglutamate synthase)
- PDGFD (platelet derived growth factor D)
- CEACAM5 (CEA cell adhesion molecule 5)
- TPM1 (tropomyosin 1)
- SCNN1A (sodium channel epithelial 1 subunit alpha)
- TM4SF1 (transmembrane 4 L six family member 1)
- PAM (peptidylglycine alpha-amidating monooxygenase)
- KRT20 (keratin 20)
- TGFBR3 (transforming growth factor beta receptor 3)
- PDZK1IP1 (PDZK1 interacting protein 1)
- PDLIM1 (PDZ and LIM domain 1)
- DSG2 (desmoglein 2)
- ADAMTS1 (ADAM metallopeptidase with thrombospondin type 1 motif 1)
- CDK19 (cyclin dependent kinase 19)
- HPGD (15-hydroxyprostaglandin dehydrogenase)
- LCN2 (lipocalin 2)
- PEG10 (paternally expressed 10)
- H2AC6 (H2A clustered histone 6)
- LGALS4 (galectin 4)
- UGT2B28 (UDP glucuronosyltransferase family 2 member B28)
- WT1 (WT1 transcription factor)
- SPINK1 (serine peptidase inhibitor Kazal type 1)
- FAM114A1 (family with sequence similarity 114 member A1)
- AZGP1 (alpha-2-glycoprotein 1, zinc-binding)
- CDKN1B (cyclin dependent kinase inhibitor 1B)
- TRIM29 (tripartite motif containing 29)
- TCN1 (transcobalamin 1)
- SULT1C2 (sulfotransferase family 1C member 2)
- SPON2 (spondin 2)
- OPTN (optineurin)
- IGHM (immunoglobulin heavy constant mu)
- SFRP1 (secreted frizzled related protein 1)
- KRT81 (keratin 81)
- GABRP (gamma-aminobutyric acid type A receptor subunit pi)
- MARCKS (myristoylated alanine rich protein kinase C substrate)
- ALDOB (aldolase, fructose-bisphosphate B)
- SPINK4 (serine peptidase inhibitor Kazal type 4)
- SELENOP (selenoprotein P)
- MBNL2 (muscleblind like splicing regulator 2)
- TRIM22 (tripartite motif containing 22)
- CCNB2 (cyclin B2)
- PRSS2 (serine protease 2)
- CLTB (clathrin light chain B)
- PIK3C2B (phosphatidylinositol-4-phosphate 3-kinase catalytic subunit type 2 beta)
- SERPINB5 (serpin family B member 5)
- ITGB1BP1 (integrin subunit beta 1 binding protein 1)
- IFITM2 (interferon induced transmembrane protein 2)
- MXRA5 (matrix remodeling associated 5)
- PSCA (prostate stem cell antigen)
- PF4 (platelet factor 4)
- CD24 (CD24 molecule)
- SOSTDC1 (sclerostin domain containing 1)
- TGFBR2 (transforming growth factor beta receptor 2)
- SORL1 (sortilin related receptor 1)
- HOXA5 (homeobox A5)
- RCAN1 (regulator of calcineurin 1)
- BTG3 (BTG anti-proliferation factor 3)
- TMEM45A (transmembrane protein 45A)
- ASS1 (argininosuccinate synthase 1)
- CAST (calpastatin)
- COL4A5 (collagen type IV alpha 5 chain)
- ANXA1 (annexin A1)
- CD59 (CD59 molecule (CD59 blood group))
- H2BC12L (H2B clustered histone 12 like)
- IGF1 (insulin like growth factor 1)
- CYP4B1 (cytochrome P450 family 4 subfamily B member 1)
